ADCYAP1R1
Homo sapiens, CM4AI KOLF21J CRISPRi Gene Perturbation Atlas, Harmonizome

Up-regulated genes (195):
IGSF22, VWA3B, PCDHB10, CST5, GHRH, PRKCI, SSX1, PAX7, TUBG1, OR5A1, ZBED6, CORO6, RPL35A, C8orf88, CETN2, GAS2, OR3A3, ZP2, MAP6, KCNF1, GPR26, HSP90AB1, ADGRA1, TRIM74, SLC25A41,
FIGLA, NHLRC4, XCL1, RAD54L2, LILRA4, MMP13, SCNN1G, RPL15, SRGN, HAND2, PPP1R3A, PROK1, BNIP5, ZNF157, C20orf96, GPR33, MAP3K6, PATE2, SPMIP10, KCNE1, DYDC2, TBC1D28, KCNJ1, SLC35G5, KCNJ15,
CDS2, GATA3, CXCR3, TTC16, LCN9, NR5A1, PGM5, TAS2R1, GARIN3, ENTPD8, GPR83, GSC2, C11orf87, TCERG1L, HCRTR2, PKD2L1, CCR3, CXCR5, IL17B, HOPX, PNMA8C, TNR, ADAM7, H2AZ2, FYB1,
IL10RA, PLCH2, TZMP1, CD274, KRT17, GPD1, PDILT, SPATA31H1, CDH10, TLX3, ANGPTL5, GFRAL, ZPBP, PSME3, PTPN22, GREP1, DRD5, MUCL1, C12orf71, AGR3, ZNF530, CERKL, MAB21L1, TUBAL3, SAG,
SLFN12L, CNTF, SPEM1, DBH, C8orf89, SLC17A6, KIFC3, PFN1, MYPN, GLRX3, DNASE1L2, CHRM4, NTRK1, ZNF620, C2orf78, PPP1R9B, WDR97, TNFSF15, OR2A5, ZNF366, TEX26, PCDHGB4, PGR, ALOXE3, IFIT1B,
MRLN, SLC2A13, IL4, EIF4EBP1, FRS2, TCAF2, RD3, IL1RAP, EPHX4, FAM167A, CEP55, TSPYL6, ITM2A, OR2L2, MYOC, CSNK1A1L, PABPC5, ELOA2, MYOM3, OTP, MYLK, S100P, ZNF606, LPA, EIF3L,
URAD, RUMY4, CLDN2, MRAS, SPATA9, CAMP, HAPSTR2, LBX2, PRRG3, TCP11X1, VIPR1, PTP4A2, TMEM86B, MS4A6E, SMPX, REN, RANBP3L, FSHR, NPB, DLK1, ZACN, ZIC5, FOXJ1, MSANTD1, TMPRSS3,
EBLN1, GLT6D1, WDR35, APOL1, EXOSC8, ACKR1, FBXO45, CASQ2, TEX19, ADCY4, CRYBA1, ACTC1, SESN2, PLAT, OR1A1, BMP3, LSM5, PRDM1, WNT6, CSF3R
